BRD-K67941506_2-(4-(pyrrolidin-1-yl)-6-(2-(trifluoromethoxy)phenylamino)-1,3,5-triazin-2-ylamino)ethanol wh-gc-round5-63_HT29_6.0_h_10.0_um
Homo sapiens, Harmonizome dataset LINCS L1000 CMAP Signatures of Differentially Expressed Genes for Small Molecules

Set type: small molecule perturbation
Association: gene-small molecule associations by differential expression of gene following small molecule perturbation
Measurement: gene expression by L1000 assay

Increased expression (32):
- 1060P11.3
- BAG3 (BAG cochaperone 3)
- CAST (calpastatin)
- CD163 (CD163 molecule)
- CISD1 (CDGSH iron sulfur domain 1)
- CKLF (chemokine like factor)
- CLC (Charcot-Leyden crystal galectin)
- CRABP1 (cellular retinoic acid binding protein 1)
- EIF5A (eukaryotic translation initiation factor 5A)
- FABP4 (fatty acid binding protein 4)
- FCGBP (Fc gamma binding protein)
- FOLR1 (folate receptor alpha)
- HLA-DQA1 (major histocompatibility complex, class II, DQ alpha 1)
- HLA-DQB1 (major histocompatibility complex, class II, DQ beta 1)
- HOXD1 (homeobox D1)
- HP (haptoglobin)
- ID1 (inhibitor of DNA binding 1)
- LPL (lipoprotein lipase)
- MCAM (melanoma cell adhesion molecule)
- NVL (nuclear VCP like)
- PCDH7 (protocadherin 7)
- PEG10 (paternally expressed 10)
- PRKCI (protein kinase C iota)
- PTPRK (protein tyrosine phosphatase receptor type K)
- RGS1 (regulator of G protein signaling 1)
- RNASE1 (ribonuclease A family member 1, pancreatic)
- RPS21 (ribosomal protein S21)
- SGCE (sarcoglycan epsilon)
- SLC39A8 (solute carrier family 39 member 8)
- SRPX (sushi repeat containing protein X-linked)
- THBD (thrombomodulin)
- YTHDF1 (YTH N6-methyladenosine RNA binding protein F1)

Decreased expression (36):
ACAT2, AKR1B10, ARPC4, CD40, CEACAM6, COL1A1, COL6A2, CTSH, DDX42, EIF2S3, ENPP2, FARP1, GFPT1, H1-0, KDELR3, LGALS2, LITAF, LSR, LYZ, MMP11, NQO1, PAK1, PDLIM5, PPFIBP2, PRAME,
RAB11FIP1, RBM6, RHCG, RNH1, SPARC, SPINT2, SPTAN1, SRSF6, TOP2A, VCAN, VDAC1
